Silenced gene: FIBIN
Species: Homo sapiens
Database: CM4AI KOLF21J CRISPRi Gene Perturbation Atlas, Harmonizome

Up-regulated genes (175):
TMEM255A, RPA4, ATOH7, PTGS1, BSX, KLHDC1, LOC124904542, CTDSPL2, FAM90A1, AKR1B10, COX8C, TMEM86B, LMOD1, SIGLEC10, CIMAP2, ALX1, CCN6, PCDHA13, CCDC110, SELENBP1, CLDN34, PLCZ1, NRARP, ASCL5, PTP4A1,
RAPGEF2, CRYBB2, AMER2, CD180, CSF1, LMNA, C1orf232, SNX31, F7, COX6A2, HDAC10, ANAPC1, CYP2C8, MUC5B, CLEC2D, AMER3, PSCA, IZUMO3, TEX53, APOL6, HOATZ, ATP5MGL, OTOP1, NLRP1, LY6L,
DPRX, CCDC38, XKR3, FOXD1, RUMY3, HRH1, HARS2, HCRTR1, OR2L2, F5, ACE2, TUBG1, RNMT, LOXL1, MYT1L, C6orf58, PSMA8, CLDN18, TGM3, LRRC10B, DYDC1, MAGED4, RPS28, CTF1, EVI5L,
OR52P1, TMEM204, PXN, OXGR1, PCDHA6, NCAPD3, APOA1, TNS4, CCR9, GPR61, GRIN3B, PKNOX1, MAPKAPK3, VSTM2L, TEX26, SYT10, RAB14, SNAP91, FAM178B, CTRB2, SH2D6, LRRC63, TLDC2, PCDHB16, NAALADL1,
GLIS1, OTUB2, ABCA10, IL15, C9, ADAP1, TGM1, ZNF441, VXN, ZNF215, C11orf86, ANKRD17, DRP2, GARIN2, MS4A13, SPATA31C2, AP3M1, ALLC, MYL7, ZNF44, POU3F2, RIMBP2, SPINK9, USH1G, BMX,
STAR, HTR3E, KCNS1, TMEM213, SLC31A2, ERICH6B, NELL1, WNT9B, OR2H1, NAPSA, VN1R1, EIF4G3, ADAMDEC1, GRIA3, SLCO2B1, MLN, ADRA1B, OLIG1, YY2, OR5B2, HHEX, SVEP1, EMB, EFHB, POU2AF1,
MAGOHB, CFAP61, COA8, DGCR6, DNAAF6, TXNRD3, ALDH3B1, KCNT1, SLC6A2, CYP2D6, OR52E5, CKM, SPINK4, NTRK1, STAMBPL1, LEPROTL1, VWA5B1, CLIC1, GPRC5A, IL2RB, SIGLEC15, KPNA7, JOSD1, ATP13A5, CEACAM16
